Gene list: CPC015 A549 24H-dexamethasone acetate-10.0
Species: Homo sapiens
Database: Enrichr library LINCS L1000 Chem Pert
Set type: genes differentially expressed after treatment with a drug or compound
Resource: https://clue.io/

Up-regulated or higher (88):
- HEMK1 (HemK methyltransferase 1, mitochondrial release factors N(5)-glutamine)
- CYTH1 (cytohesin 1)
- HSP90AA1 (heat shock protein 90 alpha family class A member 1)
- KRT4 (keratin 4)
- APOBEC3A (apolipoprotein B mRNA editing enzyme catalytic subunit 3A)
- ADRA2B (adrenoceptor alpha 2B)
- ARFIP1 (ARF interacting protein 1)
- ATP6V1F (ATPase H+ transporting V1 subunit F)
- NR2F6 (nuclear receptor subfamily 2 group F member 6)
- DPM2 (dolichyl-phosphate mannosyltransferase subunit 2, regulatory)
- TIPARP (TCDD inducible poly(ADP-ribose) polymerase)
- CLEC7A (C-type lectin domain containing 7A)
- PRY (PTPN13 like Y-linked)
- ST3GAL6 (ST3 beta-galactoside alpha-2,3-sialyltransferase 6)
- ABHD2 (abhydrolase domain containing 2, acylglycerol lipase)
- EIF3A (eukaryotic translation initiation factor 3 subunit A)
- ALDOB (aldolase, fructose-bisphosphate B)
- EDNRA (endothelin receptor type A)
- LOX (lysyl oxidase)
- RASGRF1 (Ras protein specific guanine nucleotide releasing factor 1)
- TRIM13 (tripartite motif containing 13)
- SORBS3 (sorbin and SH3 domain containing 3)
- ZSCAN12 (zinc finger and SCAN domain containing 12)
- ADH5 (alcohol dehydrogenase 5 (class III), chi polypeptide)
- ADCYAP1 (adenylate cyclase activating polypeptide 1)
- ZPBP (zona pellucida binding protein)
- KIF1B (kinesin family member 1B)
- DYNLL1 (dynein light chain LC8-type 1)
- ZNF451 (zinc finger protein 451)
- CYP1A2 (cytochrome P450 family 1 subfamily A member 2)
- ADRA2A (adrenoceptor alpha 2A)
- MAPKBP1 (mitogen-activated protein kinase binding protein 1)
- BUB1 (BUB1 mitotic checkpoint serine/threonine kinase)
- OTOF (otoferlin)
- GNL3L (G protein nucleolar 3 like)
- RARB (retinoic acid receptor beta)
- EPS8 (EGFR pathway substrate 8, signaling adaptor)
- HIRA (histone cell cycle regulator)
- ATOSB (atos homolog B)
- ATP8A1 (ATPase phospholipid transporting 8A1)
- BAZ2A (bromodomain adjacent to zinc finger domain 2A)
- GLUL (glutamate-ammonia ligase)
- AMDHD2 (amidohydrolase domain containing 2)
- APOBEC3B (apolipoprotein B mRNA editing enzyme catalytic subunit 3B)
- LGI1 (leucine rich glioma inactivated 1)
- IL16 (interleukin 16)
- L1CAM (L1 cell adhesion molecule)
- ELAVL4 (ELAV like RNA binding protein 4)
- EGOT (eosinophil granule ontogeny transcript)
- HRH3 (histamine receptor H3)
- C11orf71 (chromosome 11 open reading frame 71)
- INTS3 (integrator complex subunit 3)
- CASP6 (caspase 6)
- ADA (adenosine deaminase)
- CDH2 (cadherin 2)
- SHTN1 (shootin 1)
- NTRK2 (neurotrophic receptor tyrosine kinase 2)
- KAZN (kazrin, periplakin interacting protein)
- AGFG2 (ArfGAP with FG repeats 2)
- MBNL1 (muscleblind like splicing regulator 1)
- ITGB3 (integrin subunit beta 3)
- USP14 (ubiquitin specific peptidase 14)
- ARTN (artemin)
- ATN1 (atrophin 1)
- HBB (hemoglobin subunit beta)
- ASB4 (ankyrin repeat and SOCS box containing 4)
- ADRA1A (adrenoceptor alpha 1A)
- EIF5A (eukaryotic translation initiation factor 5A)
- PMPCA (peptidase, mitochondrial processing subunit alpha)
- PNLIPRP2 (pancreatic lipase related protein 2 (gene/pseudogene))
- ARHGAP32 (Rho GTPase activating protein 32)
- PLS1 (plastin 1)
- PRCP (prolylcarboxypeptidase)
- ZYX (zyxin)
- ABI2 (abl interactor 2)
- CLCNKB (chloride voltage-gated channel Kb)
- CCDC144A (coiled-coil domain containing 144A)
- HNRNPH2 (heterogeneous nuclear ribonucleoprotein H2)
- NPBWR2 (neuropeptides B and W receptor 2)
- FRZB (frizzled related protein)
- ARID5B (AT-rich interaction domain 5B)
- MAU2 (MAU2 sister chromatid cohesion factor)
- ACO2 (aconitase 2)
- PMP22 (peripheral myelin protein 22)
- BTBD2 (BTB domain containing 2)
- ACKR4 (atypical chemokine receptor 4)
- AURKA (aurora kinase A)
- ARHGAP33 (Rho GTPase activating protein 33)

Down-regulated or lower (91):
PRPF18, SULT1E1, TALDO1, GFI1B, C6orf62, LAMB4, MTCL1, ASAH1, BCL2L10, DUSP3, AGPAT4, KCND3, GPX7, HSPA13, ANO2, KCNK7, PTMA, BCL6, ARHGEF18, COPS7B, CMAS, AP3S2, NOX4, SPDL1, LHCGR,
MAPKAPK5, ITCH, ARHGEF40, CILP, TANC2, CHD8, ANKRD12, EPRS1, CALY, IPO9, FERMT2, PIGH, MLEC, CD47, KIAA0485, XBP1, MPP3, ABCA5, DYRK1B, CALU, ARL6IP1, CDH18, TGFBR2, NR3C1, OXCT1,
API5, KRT5, GMFB, CEND1, CTBS, BICD2, JPT2, BOP1, ASNS, SH3BP5, CARMIL1, CIAO3, COX7A2, COX7B, PROS1, H2AC4, NRP1, EXT1, CDKN2D, TMEM97, BTD, EIF4EBP1, AKT1, APMAP, CD7,
APAF1, CD8B, CAD, CCNC, FOLH1, CES3, MVB12B, DDX27, LSR, ALX3, LIN7A, ANK2, AGPAT3, CDC16, FAM149B1, CCDC81
